# flumethasone

Organism: Homo sapiens
Source: Harmonizome dataset LINCS L1000 CMAP Chemical Perturbation Consensus Signatures
Set type: small molecule perturbation
Association: gene-small molecule associations by differential expression of gene following small molecule perturbation
Measurement: gene expression by L1000 assay

Increased expression (9):
PRKAG2, CASP10, SYNGR3, SEMA4D, ICAM1, KIF3C, IPPK, NPEPL1, RAB27A

Decreased expression (8):
CDC25B MNAT1 GPR68 IFNAR1 CFAP46 TEKT2 LINC00623 DFFB
